Set: SOCS2
Species: Homo sapiens
Database: Harmonizome dataset LINCS L1000 CMAP CRISPR Knockout Consensus Signatures
Description: suppressor of cytokine signaling 2. This gene encodes a member of the suppressor of cytokine signaling (SOCS) family. SOCS family members are cytokine-inducible negative regulators of cytokine receptor signaling via the Janus kinase/signal transducer and activation of transcription pathway (the JAK/STAT pathway). SOCS family proteins interact with major molecules of signaling complexes to block further signal transduction, in part, by proteasomal depletion of receptors or signal-transducing proteins via ubiquitination. The expression of this gene can be induced by a subset of cytokines, including erythropoietin, GM-CSF, IL10, interferon (IFN)-gamma and by cytokine receptors such as growth horomone receptor. The protein encoded by this gene interacts with the cytoplasmic domain of insulin-like growth factor-1 receptor (IGF1R) and is thought to be involved in the regulation of IGF1R mediated cell signaling. This gene has pseudogenes on chromosomes 20 and 22. Alternative splicing results in multiple transcript variants. [provided by RefSeq, Jul 2012] (NCBI Entrez Gene Database, 8835)
Link: https://ncbi.nlm.nih.gov/gene/8835
Set type: gene perturbation
Association: gene-gene associations by differential expression of gene A following perturbation of gene B
Measurement: gene expression by L1000 assay

Increased expression (250):
CLU, ST6GALNAC2, CA2, CXCR4, HP, CRK, RPS4Y1, MAP7, EPHB2, IDE, KLK6, MYO5C, LXN, LAPTM4B, PHACTR2, ELANE, LMO2, PTGIS, SPON1, ACTN1, ST6GALNAC5, PRDX2, BTBD3, CPE, CD93,
PODXL, FGF13, BCAT2, ABLIM1, PTK2, IL18, NRIP1, HOXA5, CXCL12, IARS2, SNX11, KANK1, MYRF, RPA3, NNT, DEPP1, RNASE2, AKR1B10, CEACAM6, TNFSF10, CAV1, PDGFD, MET, TLK2, CDC20,
AHCYL1, ANXA3, BEX1, PBX1, GLUL, TPD52, SCD, PLA2G2A, NR2F2, DNAJA3, ITGB4, PIR, ACSL1, CD55, FABP4, MGST2, CP, SETD5, AKR1C3, HACD3, ZNF395, ACTB, ADIRF, PGC, SRSF1,
PRTN3, SERPINA3, CXCL9, GBP2, DPYD, RHOA, GPRC5A, CTSG, IGFBP2, CBX1, ZKSCAN1, SSBP2, LPCAT1, PURA, GSTP1, NHERF1, SKAP2, CACNA2D2, CRTAP, CD38, AHNAK2, PIEZO2, ERG, ST6GAL1, INSR,
GPC3, MALL, COL4A5, BLVRB, SLC27A2, ADGRG2, MSLN, ST3GAL6, KLK8, SLC2A5, CFD, ZNF185, MRPL12, CD14, CHSY1, LYPD1, KLK7, NBL1, ACKR3, MSH6, ALDH3A1, CCNB2, S100A12, CHD9, CPS1,
DCAF10, PRKCH, CA12, S100A9, KLF7, EMCN, DCAF7, SLC24A3, TGM2, RARRES1, OLFML2A, CFH, MTHFD1, SLC16A1, ALDH3A2, SQLE, MICALL1, RMND1, DHCR24, GBP1, MYOF, MS4A4A, ADM, GATA6, AMD1,
MARCKS, SLC18A1, SLC37A4, IMPDH2, PCLAF, TEX2, SLC22A5, SH3BGRL, ELL2, MFAP5, VLDLR, SLPI, SLC7A7, ID2, KAZN, SCNN1A, MYH10, SUB1, HTR3A, CD163, SERPINB9, TAGLN, SMARCA1, CASP10, HGSNAT,
CDA, GIMAP6, GNPAT, CYP1B1, FNBP1, ACAT2, TCTA, KLK11, ALDH1A3, SERPINB6, DIXDC1, SST, ADARB1, MPO, HILPDA, CUX1, BFAR, PXDN, CILP, CAV2, ASRGL1, GPX3, HSPA2, IGFBP4, GATM,
ITGA6, MTF2, MED13, THSD7A, NSF, TMEM135, NACC2, ACTN4, DAAM1, PLP2, STOM, USP22, CAPZB, PIAS1, SERPING1, OXA1L, COL4A6, IMPA2, C1S, GNAQ, TRIB2, B3GNT1, SIAH2, KDM5D, SFRP4,
VWF, ASXL2, SPARCL1, GCA, CD36, EPPK1, SEC14L1, FZD6, MSN, TUBD1, NPC2, NREP, LRRC41, EIF4G1, CPVL, GAB2, INPP5A, AKR1C1, EIF1AY, CFB, ZNF91, CAVIN1, EPHA1, DAPK1, SMAD4

Decreased expression (250):
XIC NVL HLA-DQA1 TUBB2A MX1 ATF3 CXCL8 CCL20 RAMP1 PTPRK IFI6 PDE4DIP GNAS KRT5 SRPX SPON2 ISG15 DEGS1 WIF1 HTRA1 PTN LYPLA1 STEAP1 VTCN1 WFDC1
RNF128 IRF7 KRT19 ZFP36L1 MCUR1 PERP VNN1 MAMLD1 BEX4 WNT5A MAOA BIRC2 DSP PGAP3 PLEKHA5 PCLO TFPI2 NT5E GOLGA8A TACSTD2 GRB7 CX3CR1 CXADR KMO PWP1
BPHL MDK ABHD6 CXCL14 GREM2 DHRS2 CLDN8 LRP4 EYA2 CRELD2 NSUN5P1 NKX3-1 FHOD3 SLC27A3 FAM111A FKBP11 LTB PHLDA2 FST IL17RB PDGFRA SCGB2A2 NAV2 GLOD4 IFI27
MOXD1 NOSIP RFNG IL1R1 SCN3A PXDC1 OAS1 APOD EGR3 FTH1 AQP3 SEMA5A ELF3 RGS10 PPP1R9A ACAN NUSAP1 RIPK4 PENK HIVEP1 IKBKE DKK1 CSRP2 SDC4 CRYM
AMIGO2 WNT5B RUBCNL SCGB2A1 CXCL3 TRPM4 UCHL3 IER5 E2F3 PRAME STAP2 HSPA6 TBC1D4 HPGD WDR26 DLX5 IFIT1 TRIM8 CENPE KRT15 LBH AZGP1 FCGBP PTK2B OSBPL8
KCNJ16 COL6A3 KCTD5 GTPBP2 CKAP2 SSPN DKK4 IFNAR1 UBQLN2 AKAP8 MBNL2 PITX3 CHFR NOTCH1 LPAR6 DLG5 GSDMB KRT7 ZGPAT PLXNA1 BAX RAB6A CRISP3 SELENBP1 LTBP1
GDF15 ZNF586 SLC75A1 MAGEA11 RCAN1 ZFC3H1 FAM50B IDS LRRN3 MMP12 SAT1 LY6E ADGRG6 CRYBG1 CMPK1 TDG PIK3R1 P4HA1 TMEM158 CNIH3 COMT CCNF HNRNPA0 ERVMER34-1 PRR13
ST14 A2M CLEC1B IER2 HOXC10 TSPAN1 SPINK1 ALOX5 SSR4 PRSS21 DAB2 IFT20 OAS2 EPS15L1 GREM1 INHBA PBLD TCL1A SAR1A HSPA8 TRPV6 SUSD5 STK26 GRAMD1C COL9A2
ARHGAP6 MXRA8 CAMP CLDN7 CCND3 HSD17B2 PRR5 ZNF217 USP18 KIT SMCO4 SCUBE2 HSPH1 RANBP9 B4GALT3 CYP27B1 RHBDF1 PCOLCE2 MAF IER3 NFATC3 GPNMB CACNA1D AMDHD2 ELF5
TEAD1 PRP4K INA GRIA1 RAP2C NHS IL27RA GPR137B SGCB EIF2S3 PDCD10 HSPB3 CHI3L2 NEDD9 NEAT1 GRP SLC7A5 RTN2 QSOX1 HGD RALA CCDC91 PPP3CA VAMP1 PTCH1
